Gene set: BRD-A22032524_AMLODIPINE BESYLATE_HCC515_24.0_h_10.0_um
Species: Homo sapiens
Database: Harmonizome dataset LINCS L1000 CMAP Signatures of Differentially Expressed Genes for Small Molecules
Set type: small molecule perturbation
Association: gene-small molecule associations by differential expression of gene following small molecule perturbation
Measurement: gene expression by L1000 assay

Increased expression (109):
1060P11.3, ACKR3, AKAP13, ALDH3A2, ALDOC, ALOX5, ANXA10, ARG1, ARG2, ATF3, ATP6V0D1, BLNK, CCND2, CD24, CD55, CD9, CDC42EP3, CES1, CHST15, CLEC5A, CRABP2, CSTB, CTBP2, CTNND1, CTSK,
CXADR, CYP4B1, DAXX, DHCR24, DHRS3, DIO1, ELANE, ENO2, FABP4, FBXL12, FDFT1, FGFR2, FGG, FTH1, FZD5, GATA6, GJA1, GNPDA1, GP2, GPNMB, GREM1, GRN, GSTA1, GULP1, H2AC6,
H2BC21, H2BC5, H3C10, HSPA4, IDH1, IDI1, IFIT1, IL1RN, INSIG1, IRS1, ISG15, JUP, KRT19, LDLR, LGALS4, LSS, MLPH, MME, MMP11, MS4A3, MSMO1, MT1F, MTSS1, MX1, NCF2,
NEBL, NSDHL, NUPR1, NXN, OLFM4, PFKL, PLA2G4A, PLPP3, QPCT, RAB21, RGCC, RNASE2, RPS4Y1, S100A12, S100P, SCD, SCGB1D2, SCGB2A2, SCPEP1, SCUBE2, SERPINA1, SERPINB2, SH3BGRL, SLC25A1, SLC5A3,
SLC6A8, SPINK1, SPON2, SUPV3L1, TBXA2R, TESK1, TMEM158, VAT1, VEGFA

Decreased expression (106):
- ABCC3 (ATP binding cassette subfamily C member 3)
- ACTA2 (actin alpha 2, smooth muscle)
- AGR2 (anterior gradient 2, protein disulphide isomerase family member)
- ANP32E (acidic nuclear phosphoprotein 32 family member E)
- ASPM (assembly factor for spindle microtubules)
- AURKA (aurora kinase A)
- AURKB (aurora kinase B)
- AXL (AXL receptor tyrosine kinase)
- BAG2 (BAG cochaperone 2)
- BIRC5 (baculoviral IAP repeat containing 5)
- BLM (BLM RecQ like helicase)
- BST2 (bone marrow stromal cell antigen 2)
- BUB1 (BUB1 mitotic checkpoint serine/threonine kinase)
- C1R (complement C1r)
- CCL19 (C-C motif chemokine ligand 19)
- CCNA2 (cyclin A2)
- CCNB2 (cyclin B2)
- CCNF (cyclin F)
- CD59 (CD59 molecule (CD59 blood group))
- CDC20 (cell division cycle 20)
- CDH2 (cadherin 2)
- CDK1 (cyclin dependent kinase 1)
- CENPA (centromere protein A)
- CENPF (centromere protein F)
- CEP55 (centrosomal protein 55)
- CHL1 (cell adhesion molecule L1 like)
- COCH (cochlin)
- DBF4 (DBF4-CDC7 kinase regulatory subunit)
- DCK (deoxycytidine kinase)
- DLGAP5 (DLG associated protein 5)
- EIF5A (eukaryotic translation initiation factor 5A)
- ELK3 (ETS transcription factor ELK3)
- EPB41L2 (erythrocyte membrane protein band 4.1 like 2)
- EREG (epiregulin)
- EZH2 (enhancer of zeste 2 polycomb repressive complex 2 subunit)
- FAM216A (family with sequence similarity 216 member A)
- FAM30A (family with sequence similarity 30 member A)
- FHL2 (four and a half LIM domains 2)
- FOSB (FosB proto-oncogene, AP-1 transcription factor subunit)
- GATM (glycine amidinotransferase)
- GGH (gamma-glutamyl hydrolase)
- GOLGA8A (golgin A8 family member A)
- GOLGA8B (golgin A8 family member B)
- GTSE1 (G2 and S-phase expressed 1)
- HES1 (hes family bHLH transcription factor 1)
- HOPX (HOP homeobox)
- HOXC6 (homeobox C6)
- HSPB8 (heat shock protein family B (small) member 8)
- IFITM2 (interferon induced transmembrane protein 2)
- ITM2A (integral membrane protein 2A)
- KAZN (kazrin, periplakin interacting protein)
- KIF14 (kinesin family member 14)
- KIF15 (kinesin family member 15)
- KIF18B (kinesin family member 18B)
- KIF23 (kinesin family member 23)
- KIF2C (kinesin family member 2C)
- LAPTM4B (lysosomal protein transmembrane 4 beta)
- LIMA1 (LIM domain and actin binding 1)
- MCM10 (minichromosome maintenance 10 replication initiation factor)
- MELK (maternal embryonic leucine zipper kinase)
- MGLL (monoglyceride lipase)
- MKI67 (marker of proliferation Ki-67)
- MYBL2 (MYB proto-oncogene like 2)
- NCAPG (non-SMC condensin I complex subunit G)
- NCAPH (non-SMC condensin I complex subunit H)
- NFIB (nuclear factor I B)
- NNMT (nicotinamide N-methyltransferase)
- NPY (neuropeptide Y)
- OLFM1 (olfactomedin 1)
- OSMR (oncostatin M receptor)
- PAK1 (p21 (RAC1) activated kinase 1)
- PBK (PDZ binding kinase)
- PLAC8 (placenta associated 8)
- PLK1 (polo like kinase 1)
- PLK4 (polo like kinase 4)
- POLR2I (RNA polymerase II subunit I)
- PRC1 (protein regulator of cytokinesis 1)
- PTDSS1 (phosphatidylserine synthase 1)
- RBP1 (retinol binding protein 1)
- RDX (radixin)
- RUNX3 (RUNX family transcription factor 3)
- S100A2 (S100 calcium binding protein A2)
- SACS (sacsin molecular chaperone)
- SEL1L3 (SEL1L family member 3)
- SELL (selectin L)
- SERPINE2 (serpin family E member 2)
- SGCB (sarcoglycan beta)
- SHCBP1 (SHC binding and spindle associated 1)
- SKP2 (S-phase kinase associated protein 2)
- SLC35F2 (solute carrier family 35 member F2)
- SPINK2 (serine peptidase inhibitor Kazal type 2)
- SRP72 (signal recognition particle 72)
- STIL (STIL centriolar assembly protein)
- SUV39H1 (SUV39H1 histone lysine methyltransferase)
- SYNE1 (spectrin repeat containing nuclear envelope protein 1)
- TACC3 (transforming acidic coiled-coil containing protein 3)
- TIMP4 (TIMP metallopeptidase inhibitor 4)
- TMF1 (TATA element modulatory factor 1)
- TNC (tenascin C)
- TOP2A (DNA topoisomerase II alpha)
- TPX2 (TPX2 microtubule nucleation factor)
- TRBC1 (T cell receptor beta constant 1)
- TRIP13 (thyroid hormone receptor interactor 13)
- TTK (TTK protein kinase)
- TUBB4B (tubulin beta 4B class IVb)
- UBE2S (ubiquitin conjugating enzyme E2 S)
